Gene set: CPC001 HCC515 24H-estradiol valerate-10.0
Species: Homo sapiens
Database: Enrichr library LINCS L1000 Chem Pert
Set type: genes differentially expressed after treatment with a drug or compound
Resource: https://clue.io/

Up-regulated or higher (162):
ABCB6, ABHD6, ACD, ADRA1A, ALG12, AMPH, AOX1, APMAP, ASPN, BICD2, BNIP3, BRD3OS, CAD, CAST, CCDC30, CCNC, CD163, CD200, CDC14B, CDH3, CDK7, CEP76, CHML, COPS7B, COPS8,
CPD, CPNE6, CPOX, CROCCP3, CTSE, CTSL, CXCL2, CXCR5, CYP2E1, CYP2R1, DDB2, DEFB1, DGCR6L, DLGAP2, DNMT1, DTNA, ELOVL6, ENPP1, EXOSC4, FAM234B, FERMT2, FGFR4, FOXM1, FSD1, GABBR2,
GCLC, GFUS, GNG5, GOLT1B, GTPBP8, H2BC8, HAVCR1, HLA-DRA, IER3, IFNA14, IFT81, IGHM, IGHMBP2, IL16, IL22RA1, INF2, ITGB1BP1, ITGBL1, ITPR1, JAG2, KAT7, KCND3, KCNQ2, KDM4A, KHDRBS3,
KIF22, KLHL22, KPNB1, LGI2, LGR4, LHCGR, LIMCH1, LMO4, LMX1B, LOC100499177, LOX, MAP7D3, MARS1, MAU2, MBNL1, MEAK7, MLEC, MLNR, MMP2, MOG, MPP3, MPZL1, MYCBP2, NCAPD2, NFKBIB,
NPBWR2, NPM1, NPM3, NPR1, NPRL3, NR4A2, NRXN2, OGT, OSBPL7, OTOF, P2RY13, PATJ, PCBD1, PCSK2, PDGFRL, PFDN6, PGGT1B, PHKA1, PLCE1, PNLIPRP2, PPFIBP2, PPIA, PRDM10, PRDM16, PRPSAP2,
PRR14, PRR16, PRY, PSORS1C2, PTMA, RELB, RNF167, RNF19B, RPAIN, RPL28, RTN3, SASH3, SEC63, SFRP1, SHTN1, SMPD1, SNX11, TAFAZZIN, TAPBPL, TAX1BP1, TBC1D1, TBC1D15, TBX10, TCP10L3, TCP11L1,
TIMP3, TJAP1, TM4SF1, TM6SF1, TOMM34, WNT6, WSB1, XK, XPNPEP1, YME1L1, ZNF10, ZNF365

Down-regulated or lower (116):
ABCA5 ABHD5 ADAM23 ADAMTS7 ADAP2 ADCY2 AGK AHNAK AKR1C1 AP1M2 ARHGAP15 ARHGAP35 ARID1A ARL2BP ARL4C ARPP19 ASB8 ATF4 ATP2C1 ATP6V0A2 ATP6V1D B4GALT7 BABAM2 BCAT1 BCLAF1
BNC2 BTN2A3P C10orf95 C1orf159 C2 C6orf62 CAPZB CASP10 CCDC22 CCDC33 CCDC40 CCL19 CCNF CEBPE CELSR3 CENPS CHKA CIB2 CLDN7 CLEC4M CLPP CNTNAP1 COL8A1 COPE CPNE6
CSPG4 DEPDC1 DHRS2 DICER1 DLEC1 DNAAF2 DNAL4 DNASE1L1 DPYD DRD1 DSCR4 E2F4 EBAG9 EGR4 EIF5A2 ERBB3 ERG ESRRA ESS2 EVA1B F11R FBL FDPS FKBP8 FOXG1
GBX2 GNB5 GOLGB1 GOSR2 GPATCH8 GSTZ1 GUCY1B1 H2AC11 HEBP1 HHEX HLA-DMA HLF IFNA2 KCNJ5 KDELR2 LINC00574 LST1 LYRM1 NOSIP NREP NTRK2 NXT1 PARP2 PPIG PRB1
PSMC6 PTGS1 PTK2B PUM2 PVRIG RNH1 SQOR ST3GAL5 SZRD1 TOR1A UBE2J1 ZNF287 ZNF821 ZNF83 ZNF862 ZNF91
